GSE40439 NCoR1-MKO Mm Chip Muscle
Homo sapiens, Enrichr library Diabetes Perturbations GEO 2022

Study: GSE40439
Set type: genes differentially expressed in disease samples or models against controls
Resource: https://appyters.maayanlab.cloud/#/Gene_Expression_T2D_Signatures

Up-regulated or higher (179):
LIAS LIPT2 PTTG1 ALB SERP1 MT-ND3 RHOB COA6 B3GALT6 UBR7 SLC40A1 OCIAD2 MTERF2 TNNC1 RPL26 FBP2 TIMCC PLPP1 NGRN PRDX3 RBX1 TNNI3K TCEAL1 DLX5 ELAVL3
RAB22A TM2D1 ASB11 OSGEP CHST8 MYH6 NOL4 SMU1 AP4S1 METTL21C BLOC1S4 S100A10 GNG11 PSMC2 CCDC91 MYH7 SCO2 SUB1 UNC13A GNG5 DYNLL2 CEBPZOS PTGES3 EEF1AKMT1 PLG
SMIM23 LARP4 UBE2A DCUN1D5 MYL3 NDUFAF1 TCEAL6 CDKN2AIP CMC1 MRFAP1 GOLGA7 MSS51 NUDT19 HACD3 B3GALNT2 NME1 KGD4 LURAP1L HAX1 CFAP77 BEX1 MRPL47 IMP3 ARL6IP5 NCOR1
CIMAP1D MRPS6 HINT1 SPSB3 TXNDC9 TSPAN8 SNX6 ABT1 SAE1 CASP12 PDHB CD28 INO80 ZAR1 SEC22A C1QL2 EMC6 CNPY2 RGS10 CETN2 RPS7 ODC1 RTP4 HTRA4 SCCPDH
SF3B6 DACH2 MACROD2 CLEC2D CTXN3 OSTN LLPH NOL11 PAIP1 OCIAD1 PSMA2 TCEAL8 NEU2 EIF3M ALYREF CNOT8 CBY3 ACP1 CCDC137 CCDC180 UBE2N UFC1 POLR2G PRDX1 UBLCP1
TBPL1 CDK1 TMSB4X SH3PXD2A TRDN MKLN1 GLOD4 PON3 TOP2A SLC4A10 MORF4L2 TSPAN12 SPCS3 TXNDC12 STK26 ATP13A5 SEMA3A NNT FGFBP1 PTPN2 MZT1 DUT SOCS2 RRAS2 NECAB2
TNNT1 NIFK RSL24D1 CCNYL1 KRT34 OXNAD1 IMMP2L FYTTD1 SH3BGR PSMD6 GADL1 FGA GCSH GADD45G FAM114A2 TNNI1 LGI1 BUD31 SOX11 COPS4 MYL2 STOML2 LRRC30 RIOK2 SLC25A30
SLC30A2 SDHAF4 MUSK HNRNPR

Down-regulated or lower (176):
ABCA1 ABCD1 ACE ALAS2 ALDH3B2 AOC3 ARHGAP35 ARHGAP44 ARHGEF17 ASB7 ATN1 ATXN2L AVIL BCL2 BMPR2 CACNA2D4 CACNG7 CAMTA2 CARNS1 CBLL1 CCDC141 CD180 CD276 CDON CECR2
CFAP126 CHST2 CLDN1 CNTFR CREB3L1 CRTC1 CRTC2 CSRNP2 CXCL13 DACH1 DLG4 DOCK6 DOT1L DVL3 EGR1 EHD3 EP300 EPAS1 EPN1 EXTL1 FAM168A FBRS FBRSL1 FBXO31 FOXJ2
FRRS1 FZD7 GABRA1 GAMT GCK GJC3 GLIS2 GOLGA7B GRAMD1B GTF3C2 HAS2 HCN4 HMCN1 HOXC4 HOXC5 HOXC8 HR IDUA IGFBP5 IL15 INHA ITPKB KCNA2 KDM6B KLF4
KMT2D LACC1 LIX1 LPAR6 LRRC8B LRTM1 LY96 MAMSTR MAN2A2 MBD6 MED25 MEF2D MIDN MINK1 MLEC MSRB1 MYBPH MYOZ3 NABP2 NFIC NPAS2 NR1D1 OTUB2 OVOL2 PATL1
PCBD1 PCNX3 PHF2 PIEZO1 PLA2G5 PLEKHA6 PLIN3 PLXND1 POFUT4 POLR2A POM121 POU2F1 PPARD PPP1R1A PRKCE PRR12 PRR27 PRRC2A PRRC2B PRRT2 PSMG4 PTF1A R3HDM2 RASSF9 RBBP6
RERE SAMD4B SCAF1 SCN1B SCN3B SEMA6A SETD1A SETD1B SH3BGRL3 SHC4 SIK3 SLC25A37 SLC39A2 SLC41A1 SLC6A8 SLC7A6 SNRK SNTB1 SREBF1 STIM1 STOX2 SYNGAP1 SYNGR4 SZT2 TAF1D
TCF7L2 TGFB1 THPO THRSP TK1 TMEM107 TNS1 TNS2 TUBG2 TULP4 UBALD1 UNC5A URB2 UTP18 VPS37B WASL WBP2 WDR62 WIPF1 XPO6 ZFHX2 ZFHX3 ZFP36L1 ZMIZ1 ZMIZ2
ZYX
